# Bergenin_NCI-H1573

Organism: Homo sapiens
Source: Harmonizome dataset Tahoe Therapeutics Tahoe 100M Perturbation Atlas
Set type: drug perturbation
Association: gene-drug perturbation associations by differential expression of gene following drug perturbation
Measurement: gene expression by RNA-seq

Bergenin perturbation in NCI-H1573 cell line (Tahoe Therapeutics)

Increased expression (100):
- FAM13A (family with sequence similarity 13 member A)
- CYP24A1 (cytochrome P450 family 24 subfamily A member 1)
- NAMPT (nicotinamide phosphoribosyltransferase)
- STC1 (stanniocalcin 1)
- GPRC5A (G protein-coupled receptor class C group 5 member A)
- FTH1 (ferritin heavy chain 1)
- EFNA5 (ephrin A5)
- ELF3 (E74 like ETS transcription factor 3)
- PITPNC1 (phosphatidylinositol transfer protein cytoplasmic 1)
- CXCL8 (C-X-C motif chemokine ligand 8)
- CEACAM6 (CEA cell adhesion molecule 6)
- LAMA4 (laminin subunit alpha 4)
- AREG (amphiregulin)
- NFKB1 (nuclear factor kappa B subunit 1)
- CEMIP (cell migration inducing hyaluronidase 1)
- IFI6 (interferon alpha inducible protein 6)
- PARP14 (poly(ADP-ribose) polymerase family member 14)
- ZMYND8 (zinc finger MYND-type containing 8)
- ATP1B1 (ATPase Na+/K+ transporting subunit beta 1)
- P4HA1 (prolyl 4-hydroxylase subunit alpha 1)
- NR3C1 (nuclear receptor subfamily 3 group C member 1)
- SEMA3C (semaphorin 3C)
- ARRDC3 (arrestin domain containing 3)
- CEACAM5 (CEA cell adhesion molecule 5)
- ENO1 (enolase 1)
- ACSL3 (acyl-CoA synthetase long chain family member 3)
- ATP2B1 (ATPase plasma membrane Ca2+ transporting 1)
- LANCL2 (LanC like glutathione S-transferase 2)
- YBX3 (Y-box binding protein 3)
- LAMC2 (laminin subunit gamma 2)
- ERRFI1 (ERBB receptor feedback inhibitor 1)
- CES1 (carboxylesterase 1)
- UBE2D3 (ubiquitin conjugating enzyme E2 D3)
- PLOD2 (procollagen-lysine,2-oxoglutarate 5-dioxygenase 2)
- SMAD3 (SMAD family member 3)
- B2M (beta-2-microglobulin)
- ITGA2 (integrin subunit alpha 2)
- EMP1 (epithelial membrane protein 1)
- PLAUR (plasminogen activator, urokinase receptor)
- EIF2AK2 (eukaryotic translation initiation factor 2 alpha kinase 2)
- GAPDH (glyceraldehyde-3-phosphate dehydrogenase)
- TNIP1 (TNFAIP3 interacting protein 1)
- RAB27B (RAB27B, member RAS oncogene family)
- NFKBIA (NFKB inhibitor alpha)
- FOXP1 (forkhead box P1)
- SLTM (SAFB like transcription modulator)
- TRIM56 (tripartite motif containing 56)
- EPAS1 (endothelial PAS domain protein 1)
- MACC1 (MET transcriptional regulator MACC1)
- CTNND1 (catenin delta 1)
- PDE8A (phosphodiesterase 8A)
- LAMB3 (laminin subunit beta 3)
- RALGAPA2 (Ral GTPase activating protein catalytic subunit alpha 2)
- SERPINE2 (serpin family E member 2)
- LRP1B (LDL receptor related protein 1B)
- CDCP1 (CUB domain containing protein 1)
- STAT1 (signal transducer and activator of transcription 1)
- EGLN3 (egl-9 family hypoxia inducible factor 3)
- IFI44L (interferon induced protein 44 like)
- KCNK1 (potassium two pore domain channel subfamily K member 1)
- ACTG1 (actin gamma 1)
- WSB1 (WD repeat and SOCS box containing 1)
- RICTOR (RPTOR independent companion of MTOR complex 2)
- CAV1 (caveolin 1)
- DNAJC1 (DnaJ heat shock protein family (Hsp40) member C1)
- SMYD3 (SET and MYND domain containing 3)
- RNF149 (ring finger protein 149)
- PTPRJ (protein tyrosine phosphatase receptor type J)
- CALM1 (calmodulin 1)
- SLMAP (sarcolemma associated protein)
- USP3 (ubiquitin specific peptidase 3)
- PTPN12 (protein tyrosine phosphatase non-receptor type 12)
- DSG2 (desmoglein 2)
- FOSL1 (FOS like 1, AP-1 transcription factor subunit)
- SOD2 (superoxide dismutase 2)
- KIFC3 (kinesin family member C3)
- DDX17 (DEAD-box helicase 17)
- TPM3 (tropomyosin 3)
- PGK1 (phosphoglycerate kinase 1)
- SEMA4B (semaphorin 4B)
- TMEM45B (transmembrane protein 45B)
- AKAP12 (A-kinase anchoring protein 12)
- THSD4 (thrombospondin type 1 domain containing 4)
- NCKAP1 (NCK associated protein 1)
- MLKL (mixed lineage kinase domain like pseudokinase)
- ARPC1B (actin related protein 2/3 complex subunit 1B)
- CRY1 (cryptochrome circadian regulator 1)
- FAM107B (family with sequence similarity 107 member B)
- MAP3K5 (mitogen-activated protein kinase kinase kinase 5)
- RPS2 (ribosomal protein S2)
- ARHGAP21 (Rho GTPase activating protein 21)
- ABHD17C (abhydrolase domain containing 17C, depalmitoylase)
- H1-0 (H1.0 linker histone)
- S100A10 (S100 calcium binding protein A10)
- MLF1 (myeloid leukemia factor 1)
- MX1 (MX dynamin like GTPase 1)
- MXI1 (MAX interactor 1, dimerization protein)
- YWHAZ (tyrosine 3-monooxygenase/tryptophan 5-monooxygenase activation protein zeta)
- MSN (moesin)
- SPTSSA (serine palmitoyltransferase small subunit A)

Decreased expression (100):
- EGFR (epidermal growth factor receptor)
- INTS6 (integrator complex subunit 6)
- RPL35A (ribosomal protein L35a)
- CAMTA1 (calmodulin binding transcription activator 1)
- PHLDA1 (pleckstrin homology like domain family A member 1)
- HERC4 (HECT and RLD domain containing E3 ubiquitin protein ligase 4)
- TXNRD1 (thioredoxin reductase 1)
- TMSB10 (thymosin beta 10)
- NABP1 (nucleic acid binding protein 1)
- PPFIA1 (PPFI scaffold protein A1)
- HSP90B1 (heat shock protein 90 beta family member 1)
- AGO2 (argonaute RISC catalytic component 2)
- USP34 (ubiquitin specific peptidase 34)
- HDLBP (high density lipoprotein binding protein)
- LOC112694756 (uncharaterized LOC112694756)
- GSK3B (glycogen synthase kinase 3 beta)
- PATJ (PATJ crumbs cell polarity complex component)
- RPLP1 (ribosomal protein lateral stalk subunit P1)
- SRRM2 (serine/arginine repetitive matrix 2)
- RPS23 (ribosomal protein S23)
- ZBTB20 (zinc finger and BTB domain containing 20)
- WASF2 (WASP family member 2)
- HOMER1 (homer scaffold protein 1)
- PDLIM5 (PDZ and LIM domain 5)
- MYOF (myoferlin)
- GOLGB1 (golgin B1)
- DNAJC3 (DnaJ heat shock protein family (Hsp40) member C3)
- FTL (ferritin light chain)
- KCNMA1 (potassium calcium-activated channel subfamily M alpha 1)
- RPS25 (ribosomal protein S25)
- ZSWIM6 (zinc finger SWIM-type containing 6)
- RPL31 (ribosomal protein L31)
- TMTC2 (transmembrane O-mannosyltransferase targeting cadherins 2)
- VCL (vinculin)
- TBC1D22A (TBC1 domain family member 22A)
- SLC7A11 (solute carrier family 7 member 11)
- TOP1 (DNA topoisomerase I)
- HSPA5 (heat shock protein family A (Hsp70) member 5)
- CANX (calnexin)
- ASPH (aspartate beta-hydroxylase)
- ASH1L (ASH1 like histone lysine methyltransferase)
- SEPTIN2 (septin 2)
- ZNF638 (zinc finger protein 638)
- KRT8 (keratin 8)
- RPS8 (ribosomal protein S8)
- CAPZA2 (capping actin protein of muscle Z-line subunit alpha 2)
- AEBP2 (AE binding protein 2)
- EEF2 (eukaryotic translation elongation factor 2)
- FBXO11 (F-box protein 11)
- RPS24 (ribosomal protein S24)
- PKM (pyruvate kinase M1/2)
- TUFT1 (tuftelin 1)
- RPL5 (ribosomal protein L5)
- PTMA (prothymosin alpha)
- RPL7 (ribosomal protein L7)
- ANKHD1 (ankyrin repeat and KH domain containing 1)
- KDM3B (lysine demethylase 3B)
- MAP3K13 (mitogen-activated protein kinase kinase kinase 13)
- CDK2AP2 (cyclin dependent kinase 2 associated protein 2)
- MON2 (MON2 regulator of endosome-to-Golgi trafficking)
- SHANK2 (SH3 and multiple ankyrin repeat domains 2)
- FNIP1 (folliculin interacting protein 1)
- ZNF207 (zinc finger protein 207)
- RPL37A (ribosomal protein L37a)
- SPCS2 (signal peptidase complex subunit 2)
- VDAC1 (voltage dependent anion channel 1)
- TTC3 (tetratricopeptide repeat domain 3)
- RPS6 (ribosomal protein S6)
- BIRC6 (baculoviral IAP repeat containing 6)
- SLC9D1 (solute carrier family 9 member D1)
- GPATCH2L (G-patch domain containing 2 like)
- DYNC1H1 (dynein cytoplasmic 1 heavy chain 1)
- MKI67 (marker of proliferation Ki-67)
- POLR2A (RNA polymerase II subunit A)
- DSCAM (DS cell adhesion molecule)
- MORF4L2 (mortality factor 4 like 2)
- TAS2R14 (taste 2 receptor member 14)
- ANKRD17 (ankyrin repeat domain 17)
- FER (FER tyrosine kinase)
- ERO1A (endoplasmic reticulum oxidoreductase 1 alpha)
- AKR1C1 (aldo-keto reductase family 1 member C1)
- SEC31A (SEC31 homolog A, COPII component)
- FAM193A (family with sequence similarity 193 member A)
- EIF2S3 (eukaryotic translation initiation factor 2 subunit gamma)
- PTPRM (protein tyrosine phosphatase receptor type M)
- ADAM32 (ADAM metallopeptidase domain 32)
- SCEL (sciellin)
- TES (testin LIM domain protein)
- AKAP9 (A-kinase anchoring protein 9)
- SPAG9 (sperm associated antigen 9)
- RPS16 (ribosomal protein S16)
- RALGAPA1 (Ral GTPase activating protein catalytic subunit alpha 1)
- ARIH1 (ariadne RBR E3 ubiquitin protein ligase 1)
- GLS2 (glutaminase 2)
- IGFBP3 (insulin like growth factor binding protein 3)
- AGAP1 (ArfGAP with GTPase domain, ankyrin repeat and PH domain 1)
- FAM177A1 (family with sequence similarity 177 member A1)
- WDR49 (WD repeat domain 49)
- RAB7A (RAB7A, member RAS oncogene family)
- TPT1 (tumor protein, translationally-controlled 1)
